# homosalate-4355

Organism: Homo sapiens
Source: Harmonizome dataset CMAP Signatures of Differentially Expressed Genes for Small Molecules
Set type: small molecule perturbation
Association: gene-small molecule associations by differential expression of gene following small molecule perturbation
Measurement: gene expression by microarray

Increased expression (99):
- A4GNT (alpha-1,4-N-acetylglucosaminyltransferase)
- AASS (aminoadipate-semialdehyde synthase)
- ABCC3 (ATP binding cassette subfamily C member 3)
- ADTRP (androgen dependent TFPI regulating protein)
- AKAP5 (A-kinase anchoring protein 5)
- AKAP6 (A-kinase anchoring protein 6)
- APC (APC regulator of Wnt signaling pathway)
- ARHGAP26 (Rho GTPase activating protein 26)
- BAZ2A (bromodomain adjacent to zinc finger domain 2A)
- BLTP1 (bridge-like lipid transfer protein family member 1)
- BTN3A1 (butyrophilin subfamily 3 member A1)
- C2 (complement C2)
- C5AR1 (complement C5a receptor 1)
- CD53 (CD53 molecule)
- CD93 (CD93 molecule)
- CDHR1 (cadherin related family member 1)
- CEACAM1 (CEA cell adhesion molecule 1)
- CEACAM5 (CEA cell adhesion molecule 5)
- CEP295 (centrosomal protein 295)
- CEP41 (centrosomal protein 41)
- CHML (CHM like Rab escort protein)
- CHRNG (cholinergic receptor nicotinic gamma subunit)
- CLDN16 (claudin 16)
- CNTN1 (contactin 1)
- CPEB1 (cytoplasmic polyadenylation element binding protein 1)
- CTIF (cap binding complex dependent translation initiation factor)
- CTNS (cystinosin, lysosomal cystine transporter)
- CYP26B1 (cytochrome P450 family 26 subfamily B member 1)
- DNMT3A (DNA methyltransferase 3 alpha)
- DYRK1A (dual specificity tyrosine phosphorylation regulated kinase 1A)
- EMC3 (ER membrane protein complex subunit 3)
- FST (follistatin)
- FUT6 (fucosyltransferase 6)
- FYB1 (FYN binding protein 1)
- GDF5 (growth differentiation factor 5)
- GLYAT (glycine-N-acyltransferase)
- GPM6A (glycoprotein M6A)
- GPR22 (G protein-coupled receptor 22)
- GRM7 (glutamate metabotropic receptor 7)
- HEY1 (hes related family bHLH transcription factor with YRPW motif 1)
- HFE (homeostatic iron regulator)
- HIF3A (hypoxia inducible factor 3 subunit alpha)
- HIPK2 (homeodomain interacting protein kinase 2)
- HOXA11 (homeobox A11)
- ITPR2 (inositol 1,4,5-trisphosphate receptor type 2)
- KANK3 (KN motif and ankyrin repeat domains 3)
- KCNAB1 (potassium voltage-gated channel subfamily A regulatory beta subunit 1)
- KCNB1 (potassium voltage-gated channel subfamily B member 1)
- KCNJ5 (potassium inwardly rectifying channel subfamily J member 5)
- KRT8 (keratin 8)
- LAPTM5 (lysosomal protein transmembrane 5)
- LCAT (lecithin-cholesterol acyltransferase)
- LIPE (lipase E, hormone sensitive type)
- LOC79999
- LRRFIP1 (LRR binding FLII interacting protein 1)
- LTBP4 (latent transforming growth factor beta binding protein 4)
- MIER2 (MIER family member 2)
- MIIP (migration and invasion inhibitory protein)
- MMP16 (matrix metallopeptidase 16)
- MVB12B (multivesicular body subunit 12B)
- NPR1 (natriuretic peptide receptor 1)
- NPTX2 (neuronal pentraxin 2)
- NR6A1 (nuclear receptor subfamily 6 group A member 1)
- OR2F1 (olfactory receptor family 2 subfamily F member 1)
- OR2H2 (olfactory receptor family 2 subfamily H member 2)
- PI15 (peptidase inhibitor 15)
- PIK3CD (phosphatidylinositol-4,5-bisphosphate 3-kinase catalytic subunit delta)
- PIK3IP1 (phosphoinositide-3-kinase interacting protein 1)
- PLK3 (polo like kinase 3)
- PVT1 (Pvt1 oncogene)
- RBFOX1 (RNA binding fox-1 homolog 1)
- RERE (arginine-glutamic acid dipeptide repeats)
- RNF39 (ring finger protein 39)
- RYR1 (ryanodine receptor 1)
- SDHD (succinate dehydrogenase complex subunit D)
- SHOX2 (SHOX homeobox 2)
- SLC16A3 (solute carrier family 16 member 3)
- SLC25A30 (solute carrier family 25 member 30)
- SLCO2A1 (solute carrier organic anion transporter family member 2A1)
- SNX13 (sorting nexin 13)
- SPOCK2 (SPARC (osteonectin), cwcv and kazal like domains proteoglycan 2)
- SWAP70 (switching B cell complex subunit SWAP70)
- TAGLN3 (transgelin 3)
- TCF25 (TCF25 ribosome quality control complex subunit)
- TDRD12 (tudor domain containing 12)
- TENM4 (teneurin transmembrane protein 4)
- TGFBR1 (transforming growth factor beta receptor 1)
- TNFRSF25 (TNF receptor superfamily member 25)
- TNS1 (tensin 1)
- TRAPPC9 (trafficking protein particle complex subunit 9)
- TRIM36 (tripartite motif containing 36)
- TRPM3 (transient receptor potential cation channel subfamily M member 3)
- USP22 (ubiquitin specific peptidase 22)
- VPS13C (vacuolar protein sorting 13 homolog C)
- WIPF1 (WAS/WASL interacting protein family member 1)
- WRNIP1 (WRN helicase interacting protein 1)
- XIST (X inactive specific transcript)
- XYLB (xylulokinase)
- ZFP64 (ZFP64 zinc finger protein)

Decreased expression (97):
MC1R, ELP3, C5AR2, TMEM209, SPTBN2, CCDC69, SERPINI1, ITIH2, CRYGC, OAS3, ZNF205, SLC44A1, PLAC1, OSMR, TFAP4, CYP26A1, EXD3, ERN2, A2M, LGALS9, SLC46A3, SIPA1, GPATCH3, DAGLA, GPR157,
TSGA10, PADI3, SCARA3, SCGB2A2, C1QTNF3, CYP2B7P, HOXC4, HAMP, ABI3BP, PSCA, DLK2, SPINK1, LY6G6C, H3C2, GNB1L, SLC12A6, MICAL1, ALS2CL, DNAJC28, ZC2HC1C, RNF2, OPLAH, RPAP1, PLPPR2, KIT,
GATA4, FAM110B, A4GALT, PLA2G3, NNAT, H2AC13, CNPY4, AKR1B10, FGF23, SDC3, HEY2, ALPK1, IGSF1, FAAH, DNAI7, TSC22D4, USP20, DSCAM, PDK4, CUZD1, CLSTN2, PDE8B, LRRC37A3, IFI27, PARP3,
KRT13, KDM7A, CLBA1, DEF6, FSTL1, SERPINA5, CPSF7, GSTP1, ZNF862, DRD1, FBXO2, GNA14, PDE6B, SELL, KREMEN2, SAYSD1, TEX14, ZSWIM1, TAB1, AMH, ICAM4, ATG16L1
